# CRCGN016_MCF10A.TP53.M_24H:N14

Organism: Homo sapiens
Source: Harmonizome dataset Carcinogenome Chemical Perturbation Carcinogenicity Signatures
Set type: small molecule perturbation
Association: gene-small molecule perturbation associations by differential expression of gene following small molecule perturbation
Measurement: gene expression by L1000 assay

malachite green oxalate 33.27 um perturbation at 24 h in MCF10A.TP53.M (Carcinogenome)

Increased expression (1000):
WDR7, TIMP2, PAF1, PTPN6, GHR, HLX, LIN37, DNMT3A, PTGIR, EGF, UBQLN2, ITFG1, CAPN9, MAMLD1, CIAO3, GPATCH2L, CADM1, GPER1, DENND2D, GDPD3, PTK2B, SH3BP5, H2BC3, IGFBP5, KIAA1614,
FCGR2B, CEACAM4, RBPJL, ZNF250, BMP4, KLHDC8A, TDRD12, SLC2A10, CAB39L, APOBR, DYRK3, ADCYAP1R1, ANGPTL2, DUSP11, CRELD2, CA5B, GRIN2A, LOC124900193, ZSCAN9, E2F2, ARID5B, NANOS3, H2BC17, STON1, PROP1,
PDE1B, ADCYAP1, ACVR2B, GNB3, TMEM143, NHLH1, NHLRC1, NOTCH4, CETN1, GLI2, SEMA6B, SARM1, CCNA1, CCRL2, SIK2, CPSF4, PRDM9, PAX1, POLI, COMP, LUC7L, SLC66A3, PRDM14, PALMD, FOS,
RFX3, FBXL7, RIMS1, TEDC2, PRKCE, OR1G1, EDEM1, FGF22, ATOH1, HTR1E, TERT, PLAAT2, EMILIN2, FGFR4, ZNF154, CCDC85B, IFFO1, CIDEA, CRYBA4, H2BC21, IFNAR1, FST, ZNF514, TRIM13, RSPH6A,
GARRE1, NFKBIE, CCNH, TEX15, LFNG, H2AC7, TNFRSF11A, H1-3, UNC13A, STIMATE, BDKRB1, PCDHB1, GNAT1, GNG13, EFR3B, OR1D2, ZNF586, SGF29, BTK, KCNC4, PRH1-TAS2R14, GRK3, ASXL3, GHSR, NECAB2,
TSPO2, LOC102724652, TESK1, MEF2C, CDKL3, C2CD2L, CLDN14, RDH16, JCAD, PTPRT, TEK, EYA3, RAP1GAP, ZNF34, SIGLEC6, ST3GAL5, RCBTB2, CRYBB1, TRPV5, NACAD, KLHL1, CLIP3, A2M, HTR1A, FOXH1,
LOC107985101, ARMCX4, H2BC14, NEU3, CCDC71, FGF23, DNAJC17, KCNA10, HEATR6, RASAL1, CPLANE2, GPRC5D, LRCH1, C3AR1, PKDREJ, OR10H3, LCN1, FCGR2A, INHBC, GDAP2, DFFB, CYB5R5, COA7, GRAP2, PSG11,
LRRC32, TET3, AIPL1, SPIN2A, RASA4B, SIX6, PLPPR4, RUSC2, FKBPL, KCNA1, TAC3, NEUROG1, OR7C1, KIF26B, ZNF235, HYDIN, ZIM2, ANO2, FBXO41, H4C15, KCNE2, SCNN1D, SEMA7A, SLC4A5, SIGLEC9,
SLC35A1, OR10J1, CHRM5, PRKCG, VPS33A, GRM4, DIPK2B, KRTAP5-3, PTPN7, APOL5, RRH, THRB, EMC10, GPR50, WNT2B, CNNM2, C5AR2, PTPN21, BNC2, H2AC4, PLA2G15, COL19A1, SLCO3A1, RBM6, MSRA,
OVOL3, IFNW1, FGF5, CA7, ZFPM2, OR2C1, SMNDC1, PMFBP1, TBX6, CPLX3, ZHX3, ICAM1, GPR63, PGLYRP4, DFFA, SETD6, S1PR2, CNTFR, HEYL, FN3K, SLC18A3, PROX1, INSRR, TULP2, GFI1B,
CA4, ZNF549, ACVRL1, GNAT2, AMT, KLK15, RUNX1T1, GRIN2B, NFATC4, TAF5, SCN4A, ADAM11, OPN1MW3, MTMR10, NMBR, DNAH6, IMPG2, TRAPPC6A, ACTL8, ARHGEF9, RNF25, CIBAR1, ROBO3, SCN3A, DHRS2,
ETV3, SLC39A2, RPS6KA6, TRAPPC14, PPFIA2, PCDH12, VWA7, SLC38A12, FSTL4, EPB41L5, SLC27A3, BUB1B, DCAF4, VSX1, NOVA2, YIPF1, CDX4, DRP2, MOB3B, WDR46, DCLRE1B, DAO, LHX3, KCNJ5, PIK3R5,
AQP8, STXBP5L, PPM1E, ZKSCAN3, GPR21, DENND4A, PRMT7, ZFR2, NXPH3, DGKI, OSGEP, TAS2R4, LRRK1, TRHDE, IL23A, GABRA4, DNAI4, CHRNG, H3C7, LINC02210-CRHR1, EMX1, HTR6, AQP7, PHAF1, INA,
ABCA1, ZNF85, PRAMEF10, PSG7, PSORS1C1, NPY4R2, SART1, MRPS18C, ZP2, PCK2, KRTAP2-3, ZNF141, PAX4, SUV39H2, TPSD1, ZBTB44, TRIM46, OR2H1, SLC6A12, OR1E1, ODAD2, PARM1, HAND2, PIGL, TRHR,
QPCTL, ZNF253, POU2F1, TLX2, SLC9A2, PTPRD, E4F1, ACTL6B, FSCN3, H2AC11, BEST2, SLC6A16, MAPKAPK5, ZNF688, TBC1D30, CES3, ATG7, PCDHGA1, PARP11, ANGPTL8, WRNIP1, KCNIP2, CRYBB3, LILRB5, ZNF500,
GFOD2, ZNF345, CHKB, AOC2, PRR14L, VENTX, TREML2, MZB1, ZNF93, IKZF2, BLK, HTR1B, LUZP4, XIAP, ARL4C, PSME3IP1, LNPEP, HDAC9, IL22, VAV3, IL25, UCP1, COLEC10, TRAIP, KMT2D,
NIPSNAP3B, GHRH, ADH1A, PRMT8, ARHGAP25, SLC8A2, CPED1, RASA2, KIAA0319, MAPK11, RAPGEF3, ANKRD37, KCNB1, ATP2A3, AGRP, HOXA3, MOCS1, DOK3, BRME1, PTPRN, MTNR1A, ADAP2, CBL, COLQ, FSCN2,
MCHR1, EFCAB6, AMELY, FFAR3, GLT8D2, CDK3, SSTR4, LRIG2, CD200, TAS2R3, DAGLA, NGRN, P2RY4, MTSS2, PLA2G2E, FSHB, ATG10, CACNG2, RGSL1, PRKACG, CELA2B, PDE12, TBXA2R, ENTREP2, SAMD4B,
CELF3, CYP17A1, FSHR, ADGRF5, TCEANC2, MMP23B, GP9, RASL10A, USB1, ZMIZ1, UVRAG, CRX, ADGRL4, DOT1L, GRM6, GPR12, SAP25, ZNF804A, SPATA7, CRIPTO3, PRSS50, MC3R, H1-2, TAS2R16, SPMAP2,
ATAD5, HCN4, SLIT3, PSG6, PODNL1, NOPCHAP1, IL9, TNFRSF17, FRMD1, GOLGA6B, SCN3B, RNF2, HS6ST1, CACNA1C, MIMS2, CASP10, DNAAF3, MMRN2, NEUROG3, ARHGEF15, TSNAXIP1, CCDC177, PEX5L, TAF1C, NCAPH2,
TGFB3, MMP2, AVPR2, TAS2R7, DNAJC28, SLC9A3, GJA5, UPK2, CHST5, FTCD, UBE2L6, GSDMB, C5, ZNF682, DGKE, RAB30, GSTM2, OPRK1, ZSCAN26, NTF3, ADORA2A, ART4, POU3F3, RASGRF1, PCDHA2,
TRMT61A, TEF, PAPOLG, ELL3, H2BC9, NANOS1, HTR3B, SCN8A, PACS1, PCDHGA10, IFNA7, ADAMTS7, HNRNPC, RFPL3, MMP9, LGALS12, CHRNA10, TTLL1, GRK1, KCNMB4, PSG5, ESM1, AIFM2, STK10, HBQ1,
EIF2B4, TEX13A, MAGI2, EPN3, PPIL6, OR3A3, PRAMEF13, H2BC11, CLDN8, KCNC1, ADTRP, MS4A12, NHERF2, ZBTB39, WNT3, ST7L, IFT74, OR5I1, GPR32, ADAM30, ANKRD34C, FICD, OR12D3, TPO, TAF6L,
PKIA, NOX1, TRPM2, ARSA, EPHB1, GABRG3, H1-5, CNGB1, FEZF2, ZNF280B, BZW2, PCDHGA3, RAB21, ENTPD5, FGF21, SLC1A6, ZNF415, ADAMTS12, EBLN2, ABCC5, ARR3, RUBCN, CLSTN2, PILRA, ATRNL1,
SLC12A3, KATNIP, CLEC10A, TRIM10, CEP41, LEP, PTGDR2, TRMT2A, MMP24, ZBTB3, POLM, PHOX2B, TRAM2, IFT54, THPO, RNASE12, GATA1, ALK, TSHR, SCN2A, JHY, NFASC, CRLF2, LIN7B, DCC,
SP4, CLDN11, ADAM20, NHERF4, SOX5, SRF, INO80D, CHRNA3, KIAA0408, MOGAT3, SEPTIN4, SEMA3G, ARHGAP33, KCNAB1, PDZD7, ZNF821, SPAM1, INSL5, AVPR1B, G6PC2, TGM5, GPRIN1, CAMKV, SLC24A4, SOX21,
DOC2B, SCN9A, KANK3, NTN3, IFT22, INSM1, GABRB2, CYSLTR2, DNAH2, HTATSF1, SPTLC3, BRSK2, NPVF, CCNK, APBB2, JAK2, CLDN6, ZNF816, NTNG2, ITIH1, TNFAIP8L2-SCNM1, CMA1, PCDHGB5, MMP27, PITX3,
NDOR1, TCP11, EFNB3, ZFP2, TAB1, KCNB2, FZD1, GJA8, TEX14, DHX16, TCP10L, SPAG4, PGM5, RGL4, NDUFAF5, CAMK1D, RIMS3, KLC3, TBX5, MRLN, LOC102725023, GHRHR, AANAT, NR0B2, ELL,
SLAMF1, PTCD2, SOX2, HPGDS, KCNJ8, ZNF287, SCIN, GPR75, DNAH17, TMEM223, ZNF257, GUCY1A2, DBF4B, RLN2, KCNJ1, NFKBIL1, MAGEL2, WNT6, TACR3, GPR176, FAABTP, OMP, ASCL3, PRAMEF12, GRIK4,
GSTT4, GALNT8, MS4A2, OR2S2, ST3GAL2, PSKH1, SH3TC2, IL36A, CALB2, FRY, IPO13, CD101, CTNNA3, NXF3, SEC14L5, ABL2, SLC1A7, TUB, GJD2, TREH, SLC7A10, ID4, NEUROD1, LYZL6, CNMD,
PLA2G2F, BTRC, CCKAR, GEMIN7, HHLA1, DGKQ, SLC5A2, ATXN1, SCAMP5, GJD3, VRTN, PPP1R14D, CYP2C19, NTRK1, KLHL18, TRO, PDZRN3, CA5A, ADM2, CHRM2, LMX1B, STX2, SNN, CREB1, KRT83,
TDRKH, CDC45, CCDC30, VIPR1, RBM41, EXOC6B, IFNA5, CRYGA, MAGEC3, TASL, CMKLR1, RCVRN, MYO3A, SLC6A9, TEX11, DENND2A, B3GALT1, CIITA, DNASE1L2, PNLIPRP1, A4GNT, TRNAU1AP, GCGR, LRRTM2, SEZ6L,
SYNGR4, NXPE4, ST18, OTUD7B, PACC1, EEF2KMT, OR12D2, GEMIN8, CDADC1, H2BC4, CHRD, CABP5, SEMA4F, ERN1, KIR2DL4, TAS2R13, LGALS9C, COL11A1, GRPR, SLC14A2, GALR3, TCF7L1, NCR1, RIC3, LINC02854,
CERT1, CAPN11, GNRHR, RGS6, ITGB7, MPC2, PROZ, BPHL, FGF16, CEP15, FUT1, CRMP1, DOK5, CRYBG3, TIMM50, KIR3DL1, PSMB10, GABRG2, B3GALT5, KIR3DL3, CCL1, KRT32, CUEDC1, ACTR8, DRD2,
SYN3, SOX14, ALPK3, KATNB1, SIGLEC1, LEFTY1, HSFX2, LIN28A, CCP110, MYCT1, TLN2, GPR85, HRK, ZNF74, RFX1, HOOK3, TAGLN3, SORCS3, NEUROD4, GJB4, AJAP1, GIPR, PKD1, CHST4, IFNA10,
MC5R, ADAM9, CBFA2T3, DGKB, GUCA2B, OR2B2, SLC27A6, AVPR1A, NPHS1, LSM6, WNT1, XRCC2, IL1RAPL2, PLGLB2, FOXN1, SRY, LY6G6C, CLDN17, USP27X, PDLIM1, FAM246A, GRM5, NPAP1, MAP4K2, PIK3C3,
ASIC3, OPRD1, SMIM41, NNAT, ITIH4, ATXN10, VASH1, CCNJL, HESX1, MAN2C1, TLL2, IL36R, MED9, GPR25, MSI1, ZNF675, GPR132, ANKS1B, STK38, CBX7, POM121L2, IL33R, HCK, CRIM1, FBXW10B,
NSD3, OPN1SW, CDC25A, CNTN2, ERMAP, NPHP1, ZNF197, ZNF385D, AMBN, DOCK4, GRM3, ZNF507, NR5A1, UGP2, ZNF696, PLCL1, PCDHA9, CHRM4, PAX3, NRXN3, SSBP2, IL13RA1, SLC6A5, SYP, CSRNP3,
AMHR2, KCNJ14, ST8SIA3, TBCEL, DYRK1A, ZNF79, ALX3, PITPNM3, PIGU, SIGLEC5, ADAMTS13, KIF25, KDM4C, SHCBP1L, MMP19, ZNF221, ARPIN-AP3S2, KRT37, CDIP1, PCDHGA11, GJA3, C8G, CACNA1B, AGAP2, PAX7,
ZNF780B, MUC3B, HINFP, TRIM39-RPP21, FPR3, MYCN, PSG3, SLC30A4, FRAT1, ZNG1A, SYN2, AFF3, ZIC4, H1-4, CENPO, STARD5, KDM8, SYNPO, VGLL1, CYTIP, SLC6A7, BSN, METTL2A, ACKR2, GUCY2F

Decreased expression (1000):
DDIT4, UBE3C, KRT14, BAG3, CD81, MSMO1, IARS2, TUBA4A, PCNA, SDHB, PFN1, OXA1L, CLTC, UQCR10, PSME1, CDC20, STUB1, MRPS2, ARFIP2, BLCAP, DCK, LDHD, COPB1, ADGRE5, YME1L1,
PUF60, TWF2, SNX6, DHRS7, ETFB, LYPLA1, ANXA7, ASCC3, YTHDF2, FASTKD5, PGM1, CDC25B, RNF4, CCNB2, TM9SF2, TXNRD1, LRP10, SLC22A5, ANXA2, RNASE7, TNIP1, INTS3, PSMB8, AKT1, HEATR1,
PCBD1, NFKBIA, TCERG1, TRIM28, MYC, SEC61A1, PARP1, JPT1, PSMB4, TARBP1, MRPS16, GALE, HSPB1, ATP6V0B, CD151, PMPCA, JTB, NCOA4, CAPNS1, FPGS, C1QBP, PPIE, UBB, PAFAH1B3, TM9SF3,
SACM1L, MSN, RTRAF, SLC25A46, ABCF3, GYS1, HMGCS1, CDC123, UFM1, PARP4, GRWD1, RPN2, CTR9, NNT, TOP2A, TSPAN3, CCT3, PLK1, PCCB, EPRS1, RDH11, INPP1, TUFM, CAB39, MRPL12,
EAPP, CRTAP, RNPEP, WDR1, VAT1, AFG3L2, DSG2, CSE1L, HDAC1, RBM23, PPP2R1A, RAB5IF, DCTD, NAP1L4, PRPF4, CEBPA, ANXA3, MPZL1, GOLPH3, TACC3, POLR1A, C2CD5, LBR, MICALL1, MT2A,
CST3, GLB1, BST2, EIF3B, TMX1, ACTG1, SCYL3, CTSL, SUPT16H, AXIN1, GSTP1, SNRPB, DDB2, BUD23, RUVBL2, CH25H, ADO, BACE2, MOAP1, UQCC1, CPNE3, NPR2, OLA1, PTGDS, ARL6IP5,
PPP1CA, GFUS, HINT1, TRPC4AP, ATG9A, SLC7A5, YTHDF3, PRPS2, CNIH1, RPL36, ERH, COX8A, NLRP2B, ATP6V1G1, DYNLT3, ALDH9A1, HSD17B10, S100A4, PRCP, CCT7, ACP6, NARS1, ZBTB11, RPS19, CMPK1,
ZBTB35, PRDX1, ATP5F1B, NPC2, NDUFA3, PEBP1, SREK1, TNFRSF10B, MAGED1, CNOT7, DLGAP5, LRPAP1, SRSF9, IDI1, FKBP3, RPN1, DYNLRB1, PYGL, TGFBR2, HARS1, UBE2M, USP14, TSPAN4, IMPA1, EZH2,
TIMM9, SYPL1, ADRB2, MZT2B, PTGES, PRMT1, STMN1, BCL7B, ZMPSTE24, PFKP, TFB2M, SHOC2, ANAPC5, IBTK, SNX24, LGALS3BP, MAK16, TSPAN14, HDAC2, DNM1L, VPS26A, PRKAG1, PGRMC1, GNAI2, SEC23A,
EIF3I, CDK4, SLC19A2, UBE2S, B2M, WDR83OS, CSK, MGST2, RUVBL1, GGNBP2, TARS1, ILK, CCT4, CDCA4, DDOST, PITRM1, FSTL3, FDFT1, KIF14, ARPC5L, LOC112694756, CKAP5, NIT2, TXLNA, CCNA2,
RPL39, POLR2I, KHDC4, JAK1, CHPT1, PRMT5, ARGLU1, FTL, XPO1, ATP1A4, COX6B1, ARL6IP1, ARF1, NIPSNAP2, NEDD8, PRAF2, FABP5, AAR2, EIF6, ZNF761, PCMT1, MRPL3, MRPS7, UQCRFS1, MNAT1,
SLC3A2, CDK7, CDCA3, RNF220, TMBIM6, DUS1L, CNDP2, SEMA4D, POTEF, HACD2, DEPDC1, PROCR, SERBP1, HSPA4L, SSR2, SESN1, TRIP6, RPL18, PPIC, AP2S1, NELFB, PABPC1, RPS23, GNPAT, TRIM32,
RPL36AL, PNKP, SERPINB6, LRBA, SLIRP, TMED3, COX6C, CBR3, NCK2, STAMBP, TOP2B, SRP9, AP2M1, PCDHB16, LTBR, RPL27A, NLRP4, RPLP0, SYNE2, HNRNPUL1, PSMB1, ORMDL2, KDM1A, CAP1, SKIC2,
ATP5MC3, PSMB5, HNRNPH2, PTOV1, EVL, CDK1, YWHAB, MCM3, SRPRB, DHX15, ESD, SMARCD2, COX5A, ADAR, SIX1, BAZ1A, RABAC1, RBM47, ALDH18A1, BZW1, IARS1, PBK, ANAPC1, USF2, MICU2,
ADIPOR2, ATP6V0C, CDIPT, SDHC, SH3D19, RPL30, CD164, RPS26, ANKRD10, RPRD2, ATP6V0E1, TCTA, RCOR1, RPLP1, RBM14-RBM4, RPS15, PTER, DDB1, SLC41A3, LAMC1, TRIM16, TSPAN6, SLC25A36, TMED2, RPS4X,
ADI1, DDX46, RPL13A, ELOVL6, ELAVL1, LSM4, PLIN3, NDUFB1, POLD4, ACY1, LAPTM4B, TIMM13, ODAM, GRPEL1, DHX29, SERPINH1, SRP54, AMDHD2, HOXC6, NHERF1, RPS15A, SET, SNX17, EMC6, CCNI,
G3BP1, NDUFB11, LDHB, TBP, RPS27, UNC119B, ISG20L2, HSPD1, CDC42SE1, SORBS3, BIRC5, RPS13, FAM111A, SEC16A, NPLOC4, TECR, PPP2R2A, CSTF3, RAN, TMEM33, HNRNPK, ANP32B, XPO6, PSMD10, SNUPN,
TUBB6, SOAT1, CD99, ARPC1B, RPL8, AGPAT5, BTN3A2, MARCHF7, PIK3R1, SPTLC1, RPL23A, UQCRC1, PRPF39, KANSL2, FAM168B, TMOD3, HSD17B12, IDH3A, RPS10, TM9SF1, NME4, XPOT, TRIAP1, VPS4A, RPS6KA3,
RNPS1, RPS18, PRSS8, CASC3, GIPC1, CTPS1, RSAD1, ATP5IF1, RPS2, SUCLA2, ZNF274, RPL41, KARS1, EDF1, TRAM1, EMID1, NFS1, SNRPE, ATP5F1A, GANAB, ATP1B3, PSMD8, PTDSS1, SACS, NHP2,
NSMAF, TRAPPC3, PPP1CC, RAD23B, YIF1A, COASY, KCTD9, PRDX5, NUP133, COMMD1, PRNP, PIK3C2A, FBXO7, EIF4H, ASAH1, EEF1A1, SUV39H1, XPNPEP1, PSMA3, TUBA1C, CLOCK, VDAC1, DENR, CERS2, VAPA,
STOM, RPS27L, SCML1, VPS4B, ADGRG2, OXCT1, PPA2, UBE2E1, ZDHHC24, CIAPIN1, TRIP12, NUP43, GNG12, NAPSA, CREG1, RPL32, OXSR1, MRFAP1L1, PSMB7, RPS29, GDF15, BMS1, S100A11, GRSF1, RPL27,
ZNF672, RPS11, NDUFS2, WDR43, GMFB, IPO7, CLTA, POLR2L, PRKCH, ATP1B1, ADNP, GNAS, RPS3A, HSP90AA1, KRT81, TMCO1, USP1, PTBP1, POLR2B, TGFBI, CDK2AP1, MTDH, HNRNPR, ENTREP3, NAE1,
HGS, GOLM1, G6PC3, CLINT1, DNAJB1, WAPL, CKAP2, ABCE1, HMGN1, IFITM2, IRAK1, MRPL23, CASK, SKP1, MAP3K4, RIC8A, MELK, CMTM6, RPL9, ATOX1, IL18, IGFBP6, NRIP1, FASTKD1, AKAP11,
KDSR, COPZ1, PPP4R1, KANSL1, SEPTIN9, NSMF, RRM1, SSNA1, SRSF2, TPX2, C1GALT1C1, MTMR6, UAP1, CCNC, PRELID3B, S100A2, PLAC8, OXLD1, APPL1, MVP, GLOD4, RNF114, ARF5, KIF2C, WDR82,
SLC25A3, OAZ1, CARM1, PHB2, PTGES3, RBBP7, GADD45GIP1, CAMLG, MDH1, REEP5, STOML2, S100A3, PPIP5K2, TIMP1, P4HB, RPS27A, PPP1R8, TSKU, MRPS33, GTPBP6, UQCRH, RLIM, TUBG1, POLE2, SYNGR2,
ANP32E, NECAB3, PSMA4, MZT2A, CAPN7, SCARB1, LAMB3, SCAF8, PABPC3, OXSM, NPY, HAX1, SUCLG2, FXR2, RPL7A, MRPS35, TUBA1B, UBC, UBP1, HSPBP1, DIAPH1, RNMT, RPL35, LRRC59, ATP6V0E2,
ISCU, USP8, GNA11, ALDH3A1, UQCRC2, NUP205, IQGAP2, DYNLL1, PRPF8, COCH, TOMM20, IMPDH2, GTF2E2, ASF1B, TSPYL1, DCTN3, MORF4L2, VCP, SLC67A1, EI24, SPG21, PPIA, ACOT7, FXYD5, TPT1,
MLLT11, GAPDH, CMC2, KPTN, TSNAX, PUM2, GNPDA1, HADHB, BIRC2, ALDH1A3, CCNG1, LDLR, DLGAP3, MLEC, SLC25A2, FASTKD3, CHMP7, MTPAP, PSMG1, CCNB1IP1, ZBED1, DDX5, ATMIN, SPCS1, CAPZA2,
COMMD3-BMI1, NIPSNAP1, RETREG3, PPP2CA, GPS1, UGCG, MYL12B, TSEN34, ATP5MJ, DHCR7, SNRPD2, TNFRSF1A, DMAC2, SIAH2, KIAA0232, TSC22D1, RPS6KA1, ABI1, SDR39U1, POMP, RPL19, DCAF6, MTX1, ITPA, HLA-E,
ARMCX6, CLIP4, CCND3, CAPZA1, MT1X, LOC128966597, LRPPRC, CHEK2, MUL1, TDG, NDUFA1, GAPVD1, CTDNEP1, EMC8, WSB2, PDCD6IP, GRINA, CAPRIN1, CENPA, ACSF2, KRT17, UQCRQ, ECHS1, DDX39A, CBX3,
TTC19, AURKA, SLC25A11, ARFGAP2, GDI2, PPP2R3C, SNX3, KDELR2, NDFIP1, TMEM9B, EEIG1, NDC1, UROS, RPS17, MKNK2, LAMTOR2, FUCA1, AP5M1, HAUS4, ACOT9, SEH1L, BUB3, SLC39A4, TLCD3A, KIF20A,
GMPR2, MKRN2, LEPROTL1, MRPL15, KIF5B, TRIP10, U2SURP, SRP72, KRT10, RAI1, TAC4, TMEM267, HACD3, ALG6, CKS2, RTCB, MRPL24, CDKN3, COLGALT1, HMGB1, ARL6IP4, DCPS, TTK, UBR7, POLR2F,
CTAGE8, YRDC, EIF4G1, CHCHD2, YTHDC1, ACTN1, FOSL1, URM1, HSD17B7, HMMR, ARPP19, ARL10, RPS16, FADD, ATP5F1C, TJP2, EPHA2, IPO5, LIMA1, POLE3, GRAMD1B, PES1, SGPL1, SIGMAR1, POLR3D,
GNG10, LTF, PGAM4, RMDN1, P3H4, RACGAP1, SLC35F2, ACTR10, SOX15, RPL21, KCNK1, AIMP2, TRAPPC4, ECH1, VDAC2, PRKDC, BCLAF1, UBE4A, IDE, RPS7, PIH1D1, NAA35, EXOSC4, MALT1, INSIG1,
PLOD3, ETNK1, RPL7, LOC124908558, GGH, RPA3, MYBPC1, HOXA5, RPS12, RPS25, USP33, GOT2, H3-3A, SSBP1, BCL11B, ARHGAP12, PTMA, PMF1-BGLAP, SF3A1, HNRNPF, MARCKSL1, RSL24D1, IMPA2, SEC13, MXRA7,
DECR1, AATF, NDRG3, ATP5F1D, TFDP1, UBA3, RPS8, TIGAR, CDPF1, ZNF189, SLC39A1, KCTD5, RPL11, CALM2, COXFA4, SIRAL2, G3BP2, UBE2K, BRD3, BECN1, HNRNPAB, ITPRID2, PRUNE1, MTHFD2, INTS13,
DNAJC9, TASOR2, NUDT18, TOR1AIP1, YY1AP1, YARS1, THAP11, DMAC2L, FAM53C, TOP1, ECD, ATP6AP1, CHCHD3, LAGE3, HLA-A, MEMO1, SPPL2A, STX10, ARF4, SLC35D2, UQCR11, TMEM11, NDUFS5, KRT7, DEK,
TXNDC9, SH3YL1, NOL8, PIGH, NEK7, RPL12, FNTA, UPF2, SAE1, CRYL1, CALR, SERPINB1, POPDC3, DAZAP2, PPP6C, HADHA, XRCC5, EIF4EBP3, FLNA, TUBB4B, TEX10, FLOT2, ZMYND11, EIF4A3, ARPC3,
ZDHHC7, SF3B5, KDELR1, IFITM3, APH1A, SPATA20, ABCC4, ATP5PF, ALDH3B1, SLK, CAPZB, TMEM185B, GALNT11, HOXA10, STXBP2, MYO6, GTF3A, CEBPB, BLMH, RBM3, PIK3R4, CNPY2, OSBPL8, STK26, TFG,
CIRBP, PRKCZ, PSMD3, PROM1, MAP3K6, FLNB, TRMT112, NCAPD3, HLTF, COQ8A, SUMF2, UXS1, LDLRAP1, RRAGA, MRPL17, ZNHIT3, AACS, ZWILCH, MTIF2, NDUFA8, CTDSP1, SAR1B, FSTL1, PAIP1, AKAP10
